Organism: Homo sapiens
Source: Enrichr library LINCS L1000 Chem Pert
Set type: genes differentially expressed after treatment with a drug or compound
Resource: https://clue.io/

Up-regulated or higher (18):
- TBC1D1 (TBC1 domain family member 1)
- WSB2 (WD repeat and SOCS box containing 2)
- CLCNKB (chloride voltage-gated channel Kb)
- HAVCR1 (hepatitis A virus cellular receptor 1)
- UBR7 (ubiquitin protein ligase E3 component n-recognin 7)
- NRXN2 (neurexin 2)
- WNT7A (Wnt family member 7A)
- DTNA (dystrobrevin alpha)
- HSPG2 (heparan sulfate proteoglycan 2)
- MARS1 (methionyl-tRNA synthetase 1)
- PKLR (pyruvate kinase L/R)
- RBM8A (RNA binding motif protein 8A)
- ABHD6 (abhydrolase domain containing 6, acylglycerol lipase)
- IPO13 (importin 13)
- LRTM1 (leucine rich repeat transmembrane protein 1)
- GAPDH (glyceraldehyde-3-phosphate dehydrogenase)
- BIRC3 (baculoviral IAP repeat containing 3)
- TM4SF1 (transmembrane 4 L six family member 1)

Down-regulated or lower (23):
ADAMTS9, APOC4, APOD, ASGR2, ASH1L, ATXN7L1, BRCA2, CNOT4, COL8A1, CXCR1, DHRS2, DNAJC4, EED, EPRS1, GUCY1A2, HNRNPL, KAZALD1, KDELR2, KRT8P12, PSMC6, RAB27A, SUGCT, TGFBR2

Set: CPC014 VCAP 6H-hy-50767-10.0
